Sapanisertib_NCI-H2030
Homo sapiens, Harmonizome dataset Tahoe Therapeutics Tahoe 100M Perturbation Atlas

Sapanisertib perturbation in NCI-H2030 cell line (Tahoe Therapeutics)

Set type: drug perturbation
Association: gene-drug perturbation associations by differential expression of gene following drug perturbation
Measurement: gene expression by RNA-seq

Increased expression (100):
FTH1, EEF2, IGFBP3, MCL1, PCBP2, FMNL2, PPP3CA, KTN1, BNIP3L, P4HB, TPM3, BRD2, GPRC5A, PFN1, CCNL1, CITED2, RPS12, PHLDA1, HNRNPA1, PABPC1, RNF145, APLP2, NDRG1, HSP90B1, RPL3,
GBE1, MSN, CDK2AP2, EIF5, POTEF, WAC, HLA-A, TSC22D2, FLNB, PLOD2, IL6, HSP90AB1, COPA, ATF4, PDIA3, FOSB, RNPS1, GOLGA4, STC2, UAP1, SREK1, SPOCK1, ADAM17, DDIT4, ARIH1,
ZSWIM6, CD44, NUP58, RPS6, MAP1LC3B, EGR1, UGCG, PRRC2C, RPL21, MARCHF4, RPS8, UBA6, SNX3, IGF2BP2, HIVEP2, GLS2, RAB6A, BAG6, RPS19, SRP54, EEF1A1, MEF2D, ANXA5, PNN, CHD1,
MLLT10, CCNY, CYB5R3, PUM2, HDGF, PHC3, NFKBIA, DUSP5, DHRS7, SRSF3, EPAS1, MYO10, PDIA6, KCMF1, ZFP36, PPDPF, EIF4G1, NCKAP1, BMP6, AKAP12, MYADM, PLAUR, RNASE3, NFAT5, PICALM

Decreased expression (100):
ROBO2, GRAMD1B, PM20D1, TM4SF1, TFPI2, HSPA5, TXNRD1, TMSB10, PDE4D, GAPDH, THSD4, IER3, MT2A, CAVIN1, CYP1B1, PITPNC1, ACTG1, PTMA, TPT1, HNRNPA2B1, ASPH, CXCL8, FTL, BICC1, RPL19,
AP2B1, RAD21, NQO1, EFNA5, KYNU, ANXA2, EIF1, CSGALNACT1, DENND4A, AHNAK, CALM2, BASP1, HNRNPU, YWHAZ, NEGR1, SYNE2, S100A10, UTRN, RPS21, NNMT, MYL12B, HSP90AA1, MAML3, NCOA7, HDAC9,
SLC38A2, KLF6, SEMA3A, TOP2A, GLIS3, TPM4, DST, FAM168A, SRGN, TFPI, SF3B2, YWHAE, RAD51B, TTC28, RSL1D1, SIPA1L1, NTN4, WWOX, RERE, BABAM2, DEK, KDM3A, ITFG1, YWHAB, MAP3K20,
VCL, S100A6, RPL23, RPS24, NAMPT, USP34, BHLHE40, CDK12, ARPC2, DDX5, IGFBP4, PDE8A, ASAP1, SLC38A1, PTPRM, TBC1D5, FUS, RPS4Y1, MKI67, GNAS, MYL12A, LANCL1, TUBB, SERF2, BZW1
